Organism: Mus musculus
Source: Enrichr library Gene Perturbations from GEO
Set type: genes differentially expressed after knockdown, knockout, mutation or overexpression of the named gene
Resource: http://www.ncbi.nlm.nih.gov/geo/

Up-regulated or higher (333):
1110038B12Rik, 3000002C10Rik, Aard, Abcg2, Acat3, Acin1, Actb, Actn4, Ak2, Amotl2, Anapc13, Anxa11, Apoe, Aprt, Arglu1, Arhgdia, Arid1a, Arl6ip1, Arpc3, Atic, Atp5f1e, Atp5me, Atp5mf, Atp5pb, Atp5pf,
Atp5po, Atp6v0d1, Atxn2l, Avpi1, AY036118, BC094435, Bcam, Bex3, Bsg, Btf3, Ca2, Cad, Calr, Cbx3, Ccnl1, Cct7, Cd9, Cdc34, Cdkn1c, Cfl1, Chd4, Chd7, Cited2, Cks1b, Cnot3,
Col18a1, Copb2, Coro1b, Cox4i1, Cox5a, Cox6b1, Cox7a2, Crabp1, Crabp2, Crlf3, Csde1, Csrp2, Cst3, Ctcf, Ctsd, Cyb5r3, Dag1, Dbi, Ddx17, Ddx6, Dhcr7, Dkc1, Dnmt3l, Dpy30, Dvl2,
Dynll2, Dynlrb1, E2f4, Edf1, Eif1, Eif3a, Eif3b, Eif3i, Eif4g1, Elob, Epha2, Epop, Erdr1x, Erh, Etv5, Fat1, Fau, Fbxo15, Fgfr1, Folr1, Foxh1, Fscn1, Fstl1, Ftl1, Fxr2,
Fzr1, Gabarap, Ganab, Gbx2, Glyr1, Gm10269, Gm12191, GM19420, Gm19579, GM20253, Gm2606, Gm3150, Gm5805, Gm6402, Gm6607, Gm7536, Gm8096, Gm8203, Gnai2, Gnb2, Gpx1, Greb1l, Gsta4, H3f5, Haus4,
Hdgf, Hexb, Hmga1b, Hmgb2, Hmgn2-ps1, Hnrnpl, Hnrnpr, Hnrnpu, Hnrnpul1, Hprt1, Hsp90b1, Hspb1, Ier2, Ifitm2, Igf2bp1, Igfbp2, Ilf2, Ina, Irf2bp1, Jade1, Jup, Kdelr1, Kdm2b, Klf5, Lamp1,
Ldb1, Lefty1, Lgr4, Llgl2, Llph, LOC100503721, Lsm2, Ltbp4, Macroh2a1, Maged1, Malat1, Mapk3, Marcksl1, Mcm3, Mdk, Mest, Mfge8, Mid1, Mirg, Mlf2, Morf4l2, Mpv17, Mrpl23, Mt1, Psap, Mtch1,
Mtm1, Myadm, Mybl2, Myl6, Myo10, Nanog, Naxe, Ndufa1, Ndufa3, Ndufa6, Ndufa7, Ndufb11, Ndufb3, Ndufb4c, Ndufb6, Ndufc1, Ndufs2, Ndufs5, Ndufs6, Nectin2, Nedd4, Nid2, Nt5dc2, Nutf2, Nyap1,
Oaz1-ps, Olig3, P4hb, Pabpc4, Pcbp4, Pdap1, Pdgfa, Pfdn1, Pfkl, Pfn1, Phc1, Phf23, Pim1, Pisd-ps1, Plk1, Pnp2, Polr2l, Ppdpf, Ppp1ca, Prdx1, Prmt1, Prtg, Psma4, Psmb2, Psmb7,
Psme1, Psme2, Ptbp1, Ptges3, Ptms, Ptov1, Pum1, Qrich1, Rab1b, Rabac1, Rad21, Rbmxl2, Rbpj, Rex1bd, Rfc3, Rhox5, Rpl17-ps9, Rpl22l1, Rpl27, Rpl32, Rpl39-ps1, Rpn2, Rps11, Rps12, Rps13,
Rps15a, Rps18-ps6, Rps27a, Rps27l, Rps28, Rps6-ps2, Rragc, S100a11, Sall4, Samd1, Sarnp, Scd2, Scpep1, Sec61b, Sec61g, Selenoh, Sem1, Septin2, Serpinh1, Sfpq, Spp1, Shc1, Sinhcaf, Ski, Slc25a4,
Slc29a1, Slc2a1, Slc2a3, Slc7a7, Smarca4, Smdt1, Snhg6, Snhg8, Snrpe, Sox3, Spry2, Sqstm1, Srebf2, Srsf9, Ssr2, Stra8, Suz12, Swi5, Taldo1, Tbca, Tbrg1, Tead1, Tecr, Tmeff1, Tmem256,
Tmem88, Tnpo3, Tomm20, Tomm40, Traf4, Trap1a, Trp53, Tspan13, Tuba3a, Tuba3b, Txndc5, U2af1, Ube2r2, Ubqln4, Ubr7, Ubtf, Ubxn1, Uhrf1, Uqcr11, Uqcrc1, Uqcrh, Usp11, Vars1, Vasp, Vcp,
Wnk1, Wtap, Ywhaq, Zc3h13, Zfp42, Zfp428, Zic3

Down-regulated or lower (267):
2310022B05Rik, 2410006H16Rik, Actg1, Ahcy, Aifm1, Akr1a1, Akr1b1, Apex1, Apoo, Arhgap11a, Arrdc3, Asns, Atad3a, Atf4, Atp5f1a, Atp6ap2, Bhlhb9, Bloc1s2, Brix1, Bscl2, C1qbp, Calca, Cbfb, Cbr3, Ccdc160,
Ccng1, Cct2, Cct5, Cd81, Cdca5, Cdh1, Cdk8, Cdt1, Cenpq, Cenpt, Chac1, Chchd10, Chmp4b, Chordc1, Cnksr3, Cpsf4, Crmp1, Ddit4, Ddx4, Dek, Dhx40, Dis3, Dnaja1, Dnajc8, Dnmt3a,
Dnmt3b, Dppa2, Dppa4, Dstn, Dusp1, Dusp6, Dync1li1, Dyrk3, Ect2, Eda2r, Eef1a1, Eef1e1, Ei24, Eif3e, Eif3f, Eif3l, Emc2, Emc3, Emc6, Eno1b, Enpp2, Esrp1, Fam98b, Fbxo38, Fem1b,
Fgf4, Fth1, G3bp2, Gars1, Gcsh, Ghitm, Gldc, Gm10709, Gm10923, Gm11847, Gm12508, Gm13363, Gm16374, Gm6682, Gm6756, Gm6788, Gm7334, Gm8225, Gm9648, Gmnn, Gng3, Gps1, Grpel1, Gstp1, Hadhb,
Hax1, Hirip3, Hnrnpa2b1, Hnrnpll, Ifrd1, Itm2a, Laptm4b, Lats2, Ldha, LOC100503055, LOC100504784, Lyar, Lypla1, Mad2l1, Mael, Mak16, Mcl1, Mcts1, Mdh2, Med7, Mir682, Mis18a, Mnat1, Mrfap1, Mrpl2,
Mrps18b, Msantd2, Mtcl1, Mthfd1, Mthfd1l, Naa50, Naf1, Nars1, Ncbp1, Nelfa, Neurod1, Nifk, Nme2, Nnt, Noazfp, Nono, Nop2, Npm3-ps1, Nudc, Nudcd2, Nup37, Otud6b, Pabir2, Pabpn1, Paip2,
Papolg, Pcna, Pdcd2, Pdhb, Pebp1, Pgk1, Phf10, Pls3, Poldip3, Pou3f1, Ppa1, Ppil1, Ppil3, Ppp1cc, Ppp2r1a, Prps2, Prpsap1, Psat1, Psmd14, Psmd6, Psph, Lars1, Pum3, Rab35, Ranbp1,
Rheb, Rpl10, Rpl10a, Rpl11, Rpl14-ps1, Rpl17-ps10, Rpl18a, Rpl19, Rpl23a, Rpl26, Rpl28, Rpl3, Rpl35, Rpl37a, Rpl38, Rpl4, Rpl41, Rpl5, Rpl6, Rpl7, Rpl7a, Rpl8, Rps14, Rps15, Rps17,
Rps19, Rps2, Rps23, Rps26, Rps3a1, Rps4x, Rps5, Rps6-ps4, Rps8, Rpsa, Sar1b, Tdh, Sec23b, Senp3, Serpine2, Shkbp1, Slc25a3, Slc25a40, Slc27a2, Slc35d3, Snap47, Snrpd2, Snx17, Acat2, Spint2,
Srp19, Srsf5, Sycp3, Tceal9, Tcfl5, Tcp1, Tdg, Tex10, Tex30, Tfdp1, Tfrc, Timm23, Timm8a1, Tma7, Tmem259, Tpst1, Trib3, Trp53inp1, Tsc22d1, Tuba1b, Tvp23b, Uba2, Ubb-ps, Ube2g1, Uba52,
Upf3b, Upp1, Uqcc6, Uqcrb, Uqcrfs1, Uso1, Uspl1, Utp3, Wdr3, Wdr82, Xpot, Rad51, Ydjc, Ythdf2, Zfp110, Zfp600, Znhit6

Set: Gmnn KD mouse GSE25737 sample 1354
Study: GSE25737
